Set: BRD-K01045229
Species: Homo sapiens
Database: Harmonizome dataset LINCS L1000 CMAP Chemical Perturbation Consensus Signatures
Set type: small molecule perturbation
Association: gene-small molecule associations by differential expression of gene following small molecule perturbation
Measurement: gene expression by L1000 assay

Increased expression (200):
SPTSSA, TNKS2, NIPSNAP2, CTBS, TMEM106B, EIF1AX, RNF146, STAM2, KRCC1, CDC73, METRN, COG5, SNAP23, MARCHF5, MOSPD2, FAS, SRP54, RAD23B, ARF4, TMEM165, CHMP2B, GNG10, UBASH3A, KDELR2, MLF1,
RAB9A, CRYZ, SH3YL1, CNIH1, TMEM134, CAPZA2, ZNF768, GOLGA7, PDP1, PIP5K1A, RHEBP1, LGALS3, CCT6B, SCRG1, TGDS, TWSG1, TVP23B, ARL1, BCL10, KCNK1, ENY2, PTP4A1, SLC30A9, ABI1, SELENOF,
MAT2B, ODR4, FKBP14, RIOK3, ANKRA2, CEP135, MRFAP1L1, BCL2A1, ACTR10, C1D, OSBPL8, ARPC5, TSPYL1, SEC11A, RNF170, SLC35A3, AGA, CGRRF1, VAPA, CNOT8, SLC35E3, SLC25A46, GTF2H5, MARCHF7, NEDD9,
EXOC7, BET1, TMEM14B, PSMG1, SCAMP1, ASF1A, MAD2L1, EAPP, VRK1, SAV1, ARL4A, HIGD1A, ACTR2, KLF10, SLC38A6, ZNF354A, STXBP3, CYRIB, NAMPT, UBE2K, UXS1, UEVLD, RAB8B, OAT, PSMA6,
NSUN3, MYL12A, ARFIP1, ARPP19, MSMO1, CRIPT, ZFYVE21, SEC24D, HIRA, SNX3, SLBP, FZD6, SPAG16, CCNG2, SRCAP, DLST, TEX30, ITGA10, KLF3-AS1, USP1, BNIP3L, C5orf22, CHMP1B, ZNF226, RNF13,
RNF19A, TRMT11, PDGFC, LAMTOR5, FOXJ1, S100A3, HIF1A, CD55, PDCD10, SNAPC1, STK17A, MYL12B, SNAPC3, GABARAPL2, VCPKMT, SOS2, NRBF2, BACH1, OPN3, PSMC6, TMX1, RASAL2, CAT, VAMP7, ATP6V1C1,
EHF, CLDN4, TMED7, WTAP, PPP2R3C, CHIC2, ARHGAP29, TMEM33, PLA2G4A, POLR2B, CDS1, TOGARAM1, GOLT1B, PAPSS1, MEF2A, RBM7, EEF1AKMT3, ERH, GRAMD1C, PCNP, RMND5A, TRIM23, SMAD4, MAP4K5, RAB5A,
TPD52L1, CDC37L1, NCF2, BNIP2, SEC23A, CENPU, QKI, DR1, ARHGAP5, SLC19A2, CYTH3, HMGN4, MPC1, MED4, MMD, POLR2K, ATG5, ANAPC10, ETFA, TNFAIP2, MRPS10, TWF2, DNAJC15, IVNS1ABP, CSGALNACT2

Decreased expression (229):
EIF3K, GPI, PSMC5, AATF, BAZ1B, MLEC, DMAC2, BCS1L, RBM42, SNRPA, HARS1, FTSJ3, SARS2, SNHG3, FBL, ADRM1, PRRC2B, DCTN1, PIP4K2B, RUSC1, SUGP1, CACNB3, IL12RB2, GNRHR, ERAL1,
COL1A1, SUPT5H, LASP1, H2BC14, TRPM3, UTS2, SPTAN1, PPM1G, CAPNS1, PSMB3, BRMS1, MYBL2, PSMC4, MMP24, PCBD1, SMG5, GTF2F1, KMT2B, SRRT, SFXN1, DDX41, MTUS2, GGA3, TEAD4, NOC2L,
SIPA1L3, POLRMT, GCN1, NOP2, NCLN, ARMH3, CACTIN, COX10, TRIM28, THAP4, EGLN2, NPLOC4, HAUS5, DDX49, OGFR, VASH1, TRAF2, HECW1, ZNF444, PTPRT, HSF1, TBCB, FLT3, MYG1, MAP7D3,
PIAS4, DENND1C, CNP, EEF2, PRPF6, DNM1, TAB1, ZNF335, EHMT2, FOXK2, PARP1, CADPS, SF3B4, SLC17A6, PELP1, NADSYN1, NRXN1, CXXC1, CSTF2, RAB6B, NT5DC2, TPX2, SHFL, CD74, RBM14,
MYBBP1A, IRF3, PDCD11, HCFC1, WDR18, FES, TPI1, REXO4, TCTN2, NOP53, DBN1, RANBP3, HSPBP1, KIR3DL3, FKBP4, ACIN1, ARHGDIA, CRHBP, CTNNBL1, DDX56, CARTPT, HCRT, OLFM1, MMS19, KAT2A,
DHX30, RNF220, MAST1, HNRNPUL1, PRPF8, SCAMP3, SERPINB4, ABLIM3, EIF3G, GNAO1, SUPT6H, TRRAP, UBAP2L, ENTREP3, ACHE, ABCC8, TMEM39B, ROS1, PRR5, DUS1L, TUBB3, MRPL4, GOT2, LAS1L, STRN4,
BCL9, TMEM147, H1-5, PHF24, CAMK2B, BFSP2, TRHDE, H2BC3, NACAD, CLIP3, SIRT6, CEP250, TTPA, TAS2R7, ZFY, DUSP3, TBCD, MAP4K2, EIF2B5, IRGQ, ISYNA1, EIF2B4, PSME3, SERPING1, TUFM,
MC1R, MYRIP, DDX27, FANCC, SPOUT1, SRM, EIF3D, MIER2, SURF2, CAMTA1, TRPC3, TUBB4B, TROAP, FLOT2, MAP4, ZGPAT, ORC1, XRCC6, CORO1B, ZNF574, HNF4G, XRCC1, GPATCH1, PAFAH1B3, CAMK2G,
SOX12, PPME1, SSRP1, HGH1, LMNB2, DALRD3, PPM1F, PRICKLE3, FARSA, C2CD3, CIZ1, CLPP, NUP188, ACLY, NRXN3, THOC5, GPS1, MEN1, RPAP1, AAAS, ACTMAP, TOMM40, DNMT3B, HIVEP3, MBOAT7,
UBIAD1, ATP5F1D, RGS5, VARS1
